Organism: Rattus norvegicus
Source: Enrichr library DrugMatrix
Set type: genes differentially expressed in rat or human cells and tissues after a compound
Resource: https://ntp.niehs.nih.gov/drugmatrix/

Up-regulated or higher (301):
Abcb11, Abcd3, Acaa1b, Acaa2, Acacb, Acadl, Acadm, Acads, Acadvl, Acat1, Acbd6, Acox1, Acsl1, Acsl3, Acsl4, Adh1c, Adh4, Adtrp, Afg3l2, Aifm1, Aig1, Akr1d1, Aldh3a2, Amfr, Apeh,
Apoc1, Apoo, Aqp7, Arpin, As3mt, Atp5f1a, Atp5f1c, Atp5mc1, Atp5mc2, Atp5mc3, Atp5pb, Atp5po, Atraid, Babam2, Bbs2, Bpnt1, C1qbp, C5h1orf50, Ca3, Cacna2d3, Calm2, Cct5, Cd36, Cebpa, Cela1,
Chchd3, Chchd6, Chkb, Chpt1, Churc1, Ciao2b, Cidea, Cisd1, Cisd3, Clpp, Clpx, Clu, Clybl, Cmbl, Cmc1, Col4a1, Comt, Cops4, Coq3, Coq7, Cox14, Cox5a, Cox7b, Cpt1b, Cr1l,
Crat, Crot, Csad, Ctsd, Cyp2c22, Cyp51, Dars1, Decr1, Dhdds, Dnajc15, Dynll2, Ebp, Ebpl, Echdc1, Echdc2, Echs1, Eci3, Eef1b2, Eef1g, Eef2, Ehhadh, Eif2s1, Eif2s2, Eif3h, Eif4a1,
Eif5b-ps1, Enc1, Enpp2, Ephx2, Exosc4, Fabp1, Fabp7, Fads1, Fads2, Fam98a, Fasn, Fbp1, Fcgrt, Fth1, G0s2, Gars1, Gckr, Gstt3, Gtf2h5, Hacd2, Hadh, Hadhb, Hdip1, Herpud1, Hibadh,
Hmgcs1, Hmgn1, Hnrnpk, Hsd17b10, Hsd17b12, Hsd17b2, Hspe1, Ibsp, Immt, Itpa, Klf9, Lactb2, Lamp1, Ldha, Ldhal1, Lhpp, Litaf, LOC364802, Lrpprc, Ltap1, Mcrip2, Me1, Mfn2, Mgmt, Micos10,
Mlycd, Mrfap1, Mrpl11, Mrpl14, Mrpl15, Mrpl17, Mrpl27, Mrpl30, Mrps12, Mrps16, Mrps33, Mrps7, Mst1, Mtarc1, Mterf4, Myadm, Myh9, Napa, Naxd, Naxe, Ndufa10l1, Ndufa3, Ndufa5, Ndufb5, Ndufb7,
Ndufb8, Ndufv2, Nedd4l, Nedd8, Nifk, Nit2, Nme1, Nme2, Nob1, Nsmce1, Nudt7, Nupr1, Pccb, Pdcd2, Pdia3, Pdk2, Pdk4, Pdlim1, Perp, Pex11a, Pfdn1, Pfkfb1, Pgam1, Pgrmc2, Phb2,
Pitrm1, Plbd1, Pmpca, Pnpla2, Polg, Pop5, Ppcs, Ppie, Ppp2r1b, Prdx1, Prodh2, Psma2, Psma4, Psma5, Psma6, Psmb3, Psmb7, Psmc1, Psmd2, Psme2, Psmg1, Pxmp4, Rack1, Ran, Rbis,
Reep6, Retsat, RGD1561181, RGD1564906, RGD1565157, Rnf10, Rnf7, Rpl10, Rpl10a, Rpl12, Rpl23, Rpl29, Rpl32, Rpl35a, Rpl39, Rps10, Rps11, Rps15, Rps17, Rps19, Rps3a, Rps5, Rps6, Rps8, Rpsa,
Rtcb, Samm50, Scd2, Sdhb, Sdhd, Selenof, Slc16a1, Slc22a18, Slc25a20, Slc25a30, Slc27a2, Smpd1, Snrpel1, Sod1, Sorbs1, St3gal6, Suclg1, Swi5, Tbca, Tbce, Tfam, Timcc, Timm10, Timm10b, Timm13,
Tmbim6, Tmem14c, Tmem82, Tnfrsf9, Tprg1l, Tpt1, Trappc6a, Txn1, Txnip, Ube2b, Ucp3, UGT1A6, Uqcrc2, Uqcrh, Urah, Urod, Usp3, Usp5, Vdac2, Vdac3, Vnn1, Yars1, Ybx1, Ybx3, Zfp36l2,
Zwint

Down-regulated or lower (299):
Fmo5, Dmgdh, Osgin1, Oaf, Apoa2, RT1-Da, Pnp, Smim14, Cd14, Cpn1, Stmp1, Zfand6, Dpp4, Shfl, Sft2d2, Inhbe, Sult1a1, Nptxr, Popdc2, Aox1, Mat1a, Isca2, Btg2, Bmal1, C1qb,
Pmvk, Mrps5, Rbp1, Tyrobp, Chka, Mfsd2a, Pah, Glul, Bkgd, Cdh17, Ugdh, Eif5, Ahcy, Grpel1, Depp1, Selenop, Stbd1, Aif1, RGD1565889, Serpina3m, Lsr, C4bpa, Avpr1a, Dnajc3, Nfib,
Mtarc2, Rab29, Sparc, Osbpl9, Ang, Nudt4, Gstm1, Gsta3, Enpep, Map2k5, Abat, Tsku, C1qc, Pgrmc1, Tmem176a, C3, Cxxc5, Atp6ap2, Snrnp25, F10, Alb, Cyp2e1, Tfrc, Srd5a1, Cxcl12, Gnmt,
Phlda3, Spp2, Prph, Tmed7, Abhd14b, Dnase1l3, Ubl3, Hprt1, Pecr, Sds, LOC120101643, Pigr, Hsd17b6, Adi1, Slc6a13, Gda, F5, Ctss, Slc10a1, Amacr, Spcs3, Rnase4, Akr1c14, Khk, Cd63,
Cdh1, Ppa1, Fcna, Cyp4f6, Tst, Cyp1a2, Cd74, Esd, Clp1, Crym, Slc66a2, Pon2, Proc, Fetub, Ca5a, C1qa, Ugt2b15, Igfbp2, Wbp1l, Itih3, Upb1, Acp2, Ap2m1, Slc39a8, Rida,
Vtn, Rcl1, Cyp3a18, Csrp1, Asgr1, Os9, Pdia5, Dpyd, Vkorc1, Nipsnap1, Stac3, Sigmar1, Cd302, Abhd2, Scp2, Cyp3a23-3a1, Emc3, Papss2, Laptm4b, Serpina3c, Alcam, Mpc1, Maob, Glyatl2, Insig2,
Gck, Sult2a1, Cdo1, Hal, Wfdc2, Slpi, Cyp2c11, Grhpr, Cyp2c6, Pbld1, Cdc50a, Mgst1, Dgat2, Pnrc1, Gsta2, Prodh1, Carhsp1, Pttg1ip, Inmt, Hao2, Zfp36l1, Vps51, H1f0, Plg, Apoa1,
Adora3, C2, Kmo, Dio1, Marchf6, Serping1, Dram2, Lipc, Nlgn2, LOC120102456, CES5, Apoa5, Arhgef19, Hp, Mif, Hspa8, Psme1, Pon1, Oas1k, Ces1e, Slc19a2, Apcs, Akr1a1, Jchain, Rarres2,
Haao, Sert1, Tat, Fbxo9, Cavin3, Selenow, Hmga2, HSD3B, Tmem205, Lcat, Slco2b1, Klkb1, Gc, Tspan12, Itih4, Slc22a1, Aspg, Serpina10, Atf3, Asgr2, Sar1b, Ubqln1, Pabir1, Hacl1, Tacr1,
Dcxr, Nfe2l2, Cpb2, Serpina3n, Pc, Alad, Diaph1, Cfi, Tmem97, Sypl1, Ctsl, Cyb5a, Nt5e, Ctdsp1, Nlrp6, Copb2, Sdf2l1, Akr7a3, Serpina11, Pemt, Apoe, Serp1, Tsc22d1, Cp, Cpq,
Dpys, Cmpk1, Prdx4, Tmem256, Cth, Adra2b, Nr1h4, Cpt1a, Pck1, Ces1c, Atp5f1d, Skap2, Hspa5, Azgp1, Baat, Slc2a2, Smad5, LOC679725, Ugp2, Psmb10, Lamp2, Uox, Fmo1, Cept1, Mpst,
Mbl1, Glod5, Cyp2f4, Sult1e1, Klf6, Gclc, Cideb, Clec4f, Ppp1r3c, Selenbp1, Gbe1, C1s, Ccl6, Sdc2, G6pc1, Lgals8, Mgat4b, Serpind1, Slc25a25, Hrg, Ftcd, Nrep, Lman1

Gene set: Pirinixic Acid-364 mg/kg in CMC-Rat-Liver-5d
